Set: Differently Ga Skn Fibroblast-Like GSE155766 1
Species: Homo sapiens
Database: Enrichr library RNAseq Automatic GEO Signatures Human
Study: GSE155766
Set type: genes differentially expressed between conditions of a GEO RNA-seq study

Up-regulated or higher (250):
CDC42BPG, DNAJB1, PDE8B, CXCL2, GUSBP1, PIM3, PRR14, H1-10, ZNF764, CEBPD, MYPOP, GCSHP3, PLCL2, ZC3H12A, KDM6B, TGIF1, CH17-258A22.4, JARID2, PHLDA1, PCDHGC5, PRDM7, TNF, PCDHB1, ERRFI1, ZBTB34,
SNURF, EGR3, NPFFR1, GORAB, RP11-446E24.4, MAP3K14, SERPINB2, RBBP5, ZNF217, ZBTB5, IL23A, ABC13-47488600E17.1, SOCS3, FBXW7, PHF8, GEM, ZBTB21, ATF3, PER2, CLK3, CLCF1, KATNB1, MARK2, SLC19A2, GEMIN2,
RP11-484L7.2, SLC25A25, CCL4, PRPF18, JUNB, EIF1B, CCDC9, HCG4B, IER3, MOGAT3, CCL20, ZFAND5, IL6, NFKBIZ, ADH1A, EGR2, IER5, MIDEAS, GFOD1, BBC3, PTCD1, TNFSF9, RHOB, DNAAF9, LCMT2,
RNF5, TLNRD1, HAS1, ZNF473, GADD45A, POPDC2, VCAM1, AMOTL2, TMEM88, PHRF1, RP11-693N9.2, IRF1, PIM1, CCDC15, GOLGA2P10, CSF1, NPM1P40, BCL3, GADD45B, C10orf88, RP11-111M22.2, NUAK2, RCAN1, SPDYE9, CD83,
CNOT4, CYP4F3, PRR14L, SDE2, BTG2, AP003419.11, CTB-134H23.2, NFKBIE, PLK2, LRRC73, RP5-1021I20.4, HLA-L, NCAM2, GRHL1, SINHCAFP3, THNSL1, SPATA2, MRNIP, PLEKHA8, THAP2, OPRD1, PER1, DNAJB4, TMPRSS4, TSC22D2,
ZNF726, GDF15, DUSP1, CREBBP, AKR1B10, PNRC2, EREG, ADM, RRAD, FAM222B, ZFP91-CNTF, PPP1R15A, LIF, TNFAIP3, ZNF443, MCL1, DDX59, CCDC181, IKZF3, HSPA1B, IFFO2, ZFP36L1, DAAM1, CXCL3, CDK3,
ELAPOR1, KLF2, ZNF721, PTGES3P1, PPP1R10, BCORL1, TP53INP2, B3GNT4, FHDC1, RFX1, RP11-705C15.2, SPIDR, KANSL2, NFKBIA, ZNF609, SOX5, RBM14-RBM4, PEDS1-UBE2V1, WNT2B, AFTPH, NFKBID, ZFP2, KLF10, FOSL1, PRDM1,
ZNF646, TICAM1, CXCL1, ETFBKMT, MTF1, NR4A1, KLF6, KAT6B, PPIF, PPP1R15B, SPDYE11, ZNF747, RBM26, MED12, SINHCAF, ZFP36, CXCL8, CDC42EP2, ZNF658B, SIX5, CDH12P2, CEP85L, PTCHD1, RP11-244H3.4, RNF216,
FOSB, PRMT2IP, PHLDB3, RNF123, PTGS2, CCL3, BEST1, NOCT, CCN1, STIMATE-MUSTN1, MAFF, PLK3, PNRC1, IER2, PMEL, ARMC5, TPGS1, CCNL1, RUSC2, EGR1, AC073333.1, HSPA1A, ZNF709, FOS, ZNG1F,
DCUN1D3, OTUD7B, ZNF292, ZNF628, FAM169BP, C11orf96, DUSP2, DDIT4L, IPPK, CHST3, KBTBD8, JUN, ZUP1, MAP3K8, EXOC3L1, BMS1P4, MATN1, AMIGO2, FRK, TMCC1, PSD, NSUN4, EDN1, POLR1H, CSRNP1

Down-regulated or lower (250):
AC002310.11, AC006509.7, AC024560.3, AC026348.1, AC068279.3, AC098614.2, AGER, AGMO, AKAP5, AL022067.1, AL513523.1, AL513523.2, AMIGO1, AP003068.18, ARHGAP33, ATAD5, B4GALT6, BEST4, BIRC5, BIVM-ERCC5, BLOC1S4, BRI3BP, C16orf95, C17orf100, C18orf54,
C1DP1, C21orf140, C2orf92, C4orf36, C6orf120, C8orf44, CADM4, CCDC3, CCNA2, CCR7, CDH24, CDKN2AIP, CENPBD1P, CEP55, CFAP210, CH507-9B2.9, CHCHD1, CHFR, CINP, CNNM4, CORO2A, CRPPA, CSPG4P10, CSPG4P11, CSPG4P12,
CTD-2010I16.1, CTD-2370N5.3, CTD-2514C3.1, DDTL, DDX28, DGCR6, DHX35, DNAH17, DYNLT2, E2F5, EPM2AIP1, ERV3-1, ETV2, EXOSC2, FAM218A, FAM219B, FAM89A, FAR1, FCER1G, FIZ1, FLAD1, FMC1-LUC7L2, FOXD4L5, FSD2, FTH1P10,
GARIN1A, GAS2L1, GGT7, GLI4, GLYATL1, GNB3, GOLGA2P5, GPR75, HCAR1, HIF1AN, IDH3B, IFT70A, INTS8, KBTBD11-OT1, KCNC4, KCNIP4, KCTD7, KHDC1, KHDC4, KLF17P2, KLF8, LAGE3, LBP, LCAT, LENG8,
LRRC74B, LRRC74BNL, LSR, LTB4R2, LTO1, LY75-CD302, MAK, MASP2, MAT2A, MCAT, MCRIP2, MED10, MED28, MED31, MFSD8, MPV17L, MRPL36, MRPS10, MSH5, MTRNR2L10, MZF1, NDUFA1, NDUFC2, NEFM, NME3,
NRBP2, NRIP2, NSL1, NSUN5P2, NUDT8, NUTM2A, PANK4, PCDHGA1, PCDHGA6, PCDHGB1, PDCD2, PET100, PFN1P2, PIDD1, PIF1, PIGH, PKHD1, PKMP3, PMPCA, POLR2J4, POU5F2, PPCDC, PPIH, PPOX, PPP1R3B,
PROX2, PSORS1C1, PVRIG, PXMP2, RAB11FIP1P1, RAB17, RAC1P2, RBM4, RHOF, RHOQP1, RIMBP3C, RNF170, RNPC3, RP11-123K3.4, RP11-27I1.4, RP11-301M17.1, RP11-33O4.2, RP11-411B6.6, RP11-434D12.1, RP11-460E7.8, RP11-490K7.4, RP11-793H13.10, RP11-949J7.8, RP4-583P15.15, RP5-1063M23.3,
RPL17-C18orf32, RPL32P3, RPS15AP25, RPUSD2, RSRP1, RTEL1, RWDD3, SAMD15, SCNN1A, SLC25A20, SLC5A6, SNAP25, SNRPA, SNX15, SNX29P2, SPA17, SPDYE1, SPDYE16, SPDYE2, STAG3L3, STAG3L5P, STYXL1, SUZ12P1, SYCP3, SYT15,
SYT17, TARDBP, TCAF1P1, TCP11L2, THOC1, TIMM10B, TLCD4-RWDD3, TMEM128, TMEM134, TMEM14B, TMEM167B, TMEM203, TPRKB, TRIM34, TRIML2, TSPYL4, UBE2C, UNC50, UQCC6, UTS2B, VMP1, VSIG10L, VSTM5, WASH2P, WASH5P,
XKR8, XXBAC-BPG246D15.9, ZBTB39, ZBTB45P1, ZCCHC3, ZKSCAN8, ZNF132, ZNF134, ZNF141, ZNF224, ZNF408, ZNF490, ZNF547, ZNF550, ZNF596, ZNF615, ZNF625, ZNF682, ZNF691, ZNF692, ZNF717, ZNF738, ZNF77, ZNF793, ZSCAN23
